Gene list: CPC014 SKB 24H-b3063-10.0
Species: Homo sapiens
Database: Enrichr library LINCS L1000 Chem Pert
Set type: genes differentially expressed after treatment with a drug or compound
Resource: https://clue.io/

Up-regulated or higher (30):
CHAT, NREP, BZW1, CAPRIN2, ACAT2, COL11A2, IGHM, EDA, ADO, BRCA2, AP1M2, UBE3B, CNOT4, ZNF586, CALM1, HDHD5, PTPRF, RAB27A, PHGDH, CCR3, ZNF91, MELK, FN1, ASGR2, BSPRY,
APOD, ASH1L, HSPH1, PTK2B, APOC4

Down-regulated or lower (24):
- TAFAZZIN (tafazzin, phospholipid-lysophospholipid transacylase)
- PUS7L (pseudouridine synthase 7 like)
- CLOCK (clock circadian regulator)
- NPM3 (nucleophosmin/nucleoplasmin 3)
- SRC (SRC proto-oncogene, non-receptor tyrosine kinase)
- OR2W1 (olfactory receptor family 2 subfamily W member 1)
- CUL9 (cullin 9)
- NPAS2 (neuronal PAS domain protein 2)
- NAV2 (neuron navigator 2)
- HMOX1 (heme oxygenase 1)
- EFCAB11 (EF-hand calcium binding domain 11)
- EPAS1 (endothelial PAS domain protein 1)
- PCMT1 (protein-L-isoaspartate (D-aspartate) O-methyltransferase)
- PCLAF (PCNA clamp associated factor)
- PPP1R14B (protein phosphatase 1 regulatory inhibitor subunit 14B)
- GNAI3 (G protein subunit alpha i3)
- MVB12B (multivesicular body subunit 12B)
- IMPDH1 (inosine monophosphate dehydrogenase 1)
- HUS1 (HUS1 checkpoint clamp component)
- CCKAR (cholecystokinin A receptor)
- SPINK2 (serine peptidase inhibitor Kazal type 2)
- VCL (vinculin)
- AKT1 (AKT serine/threonine kinase 1)
- GABBR2 (gamma-aminobutyric acid type B receptor subunit 2)
